# Chlorhexidine (diacetate)_NCI-H1573

Organism: Homo sapiens
Source: Harmonizome dataset Tahoe Therapeutics Tahoe 100M Perturbation Atlas
Set type: drug perturbation
Association: gene-drug perturbation associations by differential expression of gene following drug perturbation
Measurement: gene expression by RNA-seq

Chlorhexidine (diacetate) perturbation in NCI-H1573 cell line (Tahoe Therapeutics)

Increased expression (100):
EGFR, NDRG1, SLTM, MCL1, PHLDA1, FAM13A, CEMIP, ARRDC3, CYP24A1, SOD2, ELL2, TSC22D2, LDHA, CXCL8, ATP2B1, TMEM45B, NGLY1, EGR1, FHIP1A, NR4A3, GRB10, EPAS1, BCAR3, SRSF5, CES1,
NAMPT, HNRNPA1, MYH9, PTPRJ, BLZF1, KCNMA1, YTHDC1, ATP13A3, SMAD3, LANCL2, LAMA4, SPCS2, STC1, SRRM2, USP9X, ATP11A, ROBO1, ANKRD11, SAMD4A, ATXN1, CCNL1, MRPS6, UBA6, SPAG9, LGALS12,
TNFAIP8, RPS12, OGA, SQOR, HELZ, CAMTA1, SLC2A1, TNFRSF10B, RFLNA, SMTN, OGT, ERRFI1, LRBA, MAL2, PPP1R15B, PITPNC1, SEMA4B, ITGB5, SFPQ, ESCO1, RBCK1, FRY, KLF7, BNIP3L, C1D,
IRS2, DNAJC1, ADAM17, VEGFC, NFKB1, RAD51B, HNRNPA2B1, PM20D1, CUL3, ESYT2, EXOC6B, PYGL, ARHGAP12, TRAPPC9, EXT1, KDM6A, SP3, NR3C1, LPCAT2, PHF21A, CTNNB1, NEDD4L, TMED2, SUPT6H, NPTN

Decreased expression (100):
- GAPDH (glyceraldehyde-3-phosphate dehydrogenase)
- TMSB10 (thymosin beta 10)
- ERO1A (endoplasmic reticulum oxidoreductase 1 alpha)
- CEACAM6 (CEA cell adhesion molecule 6)
- ACTG1 (actin gamma 1)
- PKM (pyruvate kinase M1/2)
- CAV1 (caveolin 1)
- AKR1C1 (aldo-keto reductase family 1 member C1)
- TXNRD1 (thioredoxin reductase 1)
- CST3 (cystatin C)
- KRT7 (keratin 7)
- PTMA (prothymosin alpha)
- CCND1 (cyclin D1)
- TPT1 (tumor protein, translationally-controlled 1)
- SLC7A11 (solute carrier family 7 member 11)
- PDLIM5 (PDZ and LIM domain 5)
- PHLDB2 (pleckstrin homology like domain family B member 2)
- PPFIA1 (PPFI scaffold protein A1)
- S100A10 (S100 calcium binding protein A10)
- HERC4 (HECT and RLD domain containing E3 ubiquitin protein ligase 4)
- AHNAK (AHNAK nucleoprotein)
- SLC38A1 (solute carrier family 38 member 1)
- HSPA5 (heat shock protein family A (Hsp70) member 5)
- LRP1B (LDL receptor related protein 1B)
- RPS6 (ribosomal protein S6)
- MYOF (myoferlin)
- B2M (beta-2-microglobulin)
- PTPRM (protein tyrosine phosphatase receptor type M)
- LAMC2 (laminin subunit gamma 2)
- IGFBP3 (insulin like growth factor binding protein 3)
- RPS25 (ribosomal protein S25)
- RPS24 (ribosomal protein S24)
- FTL (ferritin light chain)
- ASH1L (ASH1 like histone lysine methyltransferase)
- ANXA2 (annexin A2)
- HDLBP (high density lipoprotein binding protein)
- PATJ (PATJ crumbs cell polarity complex component)
- KRT8 (keratin 8)
- RPS23 (ribosomal protein S23)
- RAB10 (RAB10, member RAS oncogene family)
- RPLP1 (ribosomal protein lateral stalk subunit P1)
- SCD (stearoyl-CoA desaturase)
- EFNA5 (ephrin A5)
- MYO1E (myosin IE)
- CUX1 (cut like homeobox 1)
- EIF1 (eukaryotic translation initiation factor 1)
- RPL34 (ribosomal protein L34)
- TMTC2 (transmembrane O-mannosyltransferase targeting cadherins 2)
- CANX (calnexin)
- PRKCA (protein kinase C alpha)
- DDX17 (DEAD-box helicase 17)
- DSCAM (DS cell adhesion molecule)
- RPS29 (ribosomal protein S29)
- S100A9 (S100 calcium binding protein A9)
- OSMR (oncostatin M receptor)
- LOC112694756 (uncharaterized LOC112694756)
- TNS3 (tensin 3)
- MYO1D (myosin ID)
- HLA-B (major histocompatibility complex, class I, B)
- TAF1D (TATA-box binding protein associated factor, RNA polymerase I subunit D)
- RNF213 (ring finger protein 213)
- RPL19 (ribosomal protein L19)
- VCL (vinculin)
- PRRC2C (proline rich coiled-coil 2C)
- THSD4 (thrombospondin type 1 domain containing 4)
- GCLM (glutamate-cysteine ligase modifier subunit)
- ACSL3 (acyl-CoA synthetase long chain family member 3)
- S100A11 (S100 calcium binding protein A11)
- LPP (LIM domain containing preferred translocation partner in lipoma)
- GPHN (gephyrin)
- USP34 (ubiquitin specific peptidase 34)
- KRT18 (keratin 18)
- CHML (CHM like Rab escort protein)
- POTEF (POTE ankyrin domain family member F)
- RPL8 (ribosomal protein L8)
- JMJD1C (jumonji domain containing 1C)
- UBC (ubiquitin C)
- KDM2A (lysine demethylase 2A)
- ASAP1 (ArfGAP with SH3 domain, ankyrin repeat and PH domain 1)
- RBM39 (RNA binding motif protein 39)
- AGAP1 (ArfGAP with GTPase domain, ankyrin repeat and PH domain 1)
- CEACAM5 (CEA cell adhesion molecule 5)
- GNAS (GNAS complex locus)
- BZW1 (basic leucine zipper and W2 domains 1)
- SDC4 (syndecan 4)
- SLC20A2 (solute carrier family 20 member 2)
- ASPH (aspartate beta-hydroxylase)
- EPS8 (EGFR pathway substrate 8, signaling adaptor)
- HSP90B1 (heat shock protein 90 beta family member 1)
- WSB1 (WD repeat and SOCS box containing 1)
- RPS8 (ribosomal protein S8)
- NT5C2 (5'-nucleotidase, cytosolic II)
- RAB1A (RAB1A, member RAS oncogene family)
- ANKRD17 (ankyrin repeat domain 17)
- TMOD3 (tropomodulin 3)
- NRIP1 (nuclear receptor interacting protein 1)
- DSG2 (desmoglein 2)
- PLS3 (plastin 3)
- UGDH (UDP-glucose 6-dehydrogenase)
- MARK3 (microtubule affinity regulating kinase 3)
